CPC001 PC3 6H-jak3 inhibitor i-10.0
Homo sapiens, Enrichr library LINCS L1000 Chem Pert

Set type: genes differentially expressed after treatment with a drug or compound
Resource: https://clue.io/

Up-regulated or higher (41):
IFT122, KAT7, PRX, TEAD3, PMPCA, COPS8, APOA1, NRXN2, ZNF407, DPF2, FAM149B1, BTD, RB1, SYNRG, TBC1D1, COPS7B, ITCH, TALDO1, REEP4, MYO10, MVB12B, ID4, PRAF2, LAMP2, FBXO9,
KIF3B, KHDRBS3, ZNF821, ZNRF4, JMJD7, TBC1D31, ST3GAL6, ATP1B1, SYT1, MAPKBP1, KAT8, MPZL1, XIST, HSPG2, SYT11, ATP2C1

Down-regulated or lower (19):
CACNB1, IFNA2, CLCNKB, DOCK6, AAGAB, ASB4, ADRB3, AHNAK, BCR, BBS4, PAX8, DUSP7, DTX3, DNAJC9, TMEM267, CPNE6, CREB3L1, CALCB, ST3GAL5
